# CPC019 A375 6H-vorinostat-10.0

Organism: Homo sapiens
Source: Enrichr library LINCS L1000 Chem Pert
Set type: genes differentially expressed after treatment with a drug or compound
Resource: https://clue.io/

Up-regulated or higher (189):
ABCA5, ABI2, ABR, ABRAXAS2, ACOX3, AGFG2, AK2, AKR1C2, AKR1C3, ALAS1, ALDH7A1, ALOX15, ANGEL2, ANGPTL4, ANKRA2, AOC3, APBA1, APOE, ARHGAP28, ARHGEF18, ARL4C, ATP6V0E1, AURKA, BAP1, BATF,
BHMT2, BNIP3, C11orf71, C1QA, C1QB, C9ORF38, CA12, CACNA1D, CACNA1F, CACNB2, CALCRL, CAPN9, CASQ2, CCDC144A, CCDC59, CCDC86, CCKBR, CCL18, CCNA1, CCNA2, CCND1, CD2BP2, CD8B, CDC20, CDKN2A,
CDO1, CFH, CHRDL1, CLN5, CMPK1, CNKSR1, COL18A1, COPS7B, COPS8, CORO1A, CPNE3, CPNE6, CREBL2, CREG1, CRH, CTNNA1, CUEDC1, CYP27A1, CYP51A1, DCTD, DDX52, DGCR8, DHRS12, DLGAP4, DMAC2,
DMTN, DNAH3, DNASE1L3, DPM2, DSG2, DST, DUSP22, EDNRA, EIF2D, EIF3A, ELK1, EMG1, EPRS1, EPS8L1, ERG, ESRRA, ETV2, EXOG, EXPH5, FBXL12, FBXO24, FBXO42, FGF8, FUT1, FZD9,
GABBR1, GADD45A, GHR, GINS3, GNAI2, GNAI3, GNAQ, GNB1, GNB5, GP6, GRM1, GTF2H3, H2AX, H2AZ2, HEG1, HSPH1, IDS, IFI44L, IGHM, IL16, ITGB3, ITGB4, ITPK1, ITPR2, ITSN1,
KAZN, KIF18B, KLHL35, LAMA3, LAP3, LEPR, LHX1, LOX, MAP3K4, MAPK9, MCOLN1, MELK, MIF, MPIG6B, MTERF3, MTF2, NAXD, NEU2, NPAS1, NPHP4, NR0B1, NR0B2, NR2F6, NRG1, NRP2,
NUDCD3, ORC1, PAGR1, PCDH1, PLPBP, PLS1, PLXND1, PNLIPRP2, POU5F1P4, PPP2R5D, PRCP, PRDX6, PTK2B, RASA1, RELB, RETREG2, RRAGA, SDHAF3, SKIC2, SPIDR, ST3GAL6, STAT3, STK10, STUM, TAF7L,
TAF9B, TCP11L1, TEDC2, TERF2IP, TGOLN2, TRIM2, USP22, VCAM1, ZNF451, ZNF586, ZNF593, ZNF862, ZNF91, ZSCAN32

Down-regulated or lower (132):
H2AC8, PUM2, FASLG, BHLHE40, PPP1R17, GRIN1, GRAMD1B, CBX3, HFE, METRN, CALY, ACTR2, DDX3X, CASK, EIF4A1, HMG20B, CSPG5, CYP2A7P1, HRC, BTG3, CEP57, SESN1, ACYP2, CPD, CLOCK,
SYT1, ASMT, BOP1, CASP3, CASP6, CISD1, DNAH17, CYP3A4, B3GALT1, BAHCC1, GAA, ACSBG1, DNAJC4, AMACR, ERAP1, GAPDH, FBN1, DIP2C, ARHGAP25, ADAM12, H3C8, HAVCR1, TUBB6, EXOSC2, KCNA6,
NUS1P3, FGA, TNPO2, PTPN1, NPRL2, DMAC2L, LPGAT1, ALDH1L1, GABRR2, FBXO28, PCM1, PRR14L, ACO1, FHL2, CD207, TMCO1, HINFP, DOCK6, CRHR2, DTX3, MAPKAPK2, JMJD6, GPR137, JPT2, CDV3,
DAXX, CLN3, EPHA4, CCNP, ATP5PO, DTNA, BPHL, ALX4, ERAP2, HLA-DMA, PTPRJ, AUP1, BMP4, IFNA14, LYRM1, GDI2, TP53BP1, DMP1, CDHR1, CDK10, SYT11, BBIP1, ERLIN1, WDR83OS, SLF2,
NRAS, CROCC, TCF3, DDX4, MCF2L, ARID5B, ACVR1, ALX3, KCNK5, MSH6, RRP1B, CROCCP2, ASGR1, PRR15L, EXOSC4, FAM149B1, H4C5, ADSL, SH3BP5, RFX5, PGRMC1, AASDHPPT, CDK5RAP3, RUVBL1, ECEL1,
AGER, P3H2, RECK, EDA, LINC01565, IL4R, VPS72
